Set: AC-74-BQ48_0.01uM
Species: Homo sapiens
Database: Harmonizome dataset NIBR DRUG-seq U2OS MoA Box Gene Expression Profiles
Description: Dose=0.01uM, 4-[5-[4-(N'-benzoylcarbamimidoyl)phenoxy]pentoxy]-3-methoxy-N,N-di(propan-2-yl)benzamide, Non-Steroidal Antiinflammatory Drugs;Leukotriene BLT (LTB4) Antagonists;Leukotriene Antagonists targeting LTB4R (Novartis, 67780433)
Link: https://pubchem.ncbi.nlm.nih.gov/compound/67780433
Set type: drug perturbation
Association: gene-drug perturbation associations by differential expression of gene following drug perturbation
Measurement: gene expression by RNA-seq

Decreased expression (3):
RPL11, LRRC37B, NFKBIA
